CPC006 VCAP 24H-BRD-K02113016-44.4
Homo sapiens, Enrichr library LINCS L1000 Chem Pert

Set type: genes differentially expressed after treatment with a drug or compound
Resource: https://clue.io/

Up-regulated or higher (24):
ACSF2, ANKRD12, ATG13, ATP2A3, BNC2, CCNC, CD320, CD81, CDKN2D, CIAO3, CLN3, CNOT4, CRB1, CRYGC, DAG1, DOCK9, EP300, HDGFL3, HGD, KCNJ5, KIAA0753, RNPS1, RPL31, TCEA2

Down-regulated or lower (23):
- RB1 (RB transcriptional corepressor 1)
- JPT2 (Jupiter microtubule associated homolog 2)
- CTBP2 (C-terminal binding protein 2)
- KRIT1 (KRIT1 ankyrin repeat containing)
- ALDH9A1 (aldehyde dehydrogenase 9 family member A1)
- RASGRF1 (Ras protein specific guanine nucleotide releasing factor 1)
- HUNK (hormonally up-regulated Neu-associated kinase)
- BRD3OS (BRD3 opposite strand)
- MFNG (MFNG O-fucosylpeptide 3-beta-N-acetylglucosaminyltransferase)
- KLHL20 (kelch like family member 20)
- ALG12 (ALG12 alpha-1,6-mannosyltransferase)
- CYP3A43 (cytochrome P450 family 3 subfamily A member 43)
- ATF7IP (activating transcription factor 7 interacting protein)
- ZNRF4 (zinc and ring finger 4)
- PRDM5 (PR/SET domain 5)
- CTSB (cathepsin B)
- ID4 (inhibitor of DNA binding 4)
- NR0B2 (nuclear receptor subfamily 0 group B member 2)
- NR0B1 (nuclear receptor subfamily 0 group B member 1)
- VIPAS39 (VPS33B interacting protein, apical-basolateral polarity regulator, spe-39 homolog)
- RTN3 (reticulon 3)
- CAPN1 (calpain 1)
- ALX3 (ALX homeobox 3)
